# K562 GANDOTINIB 100NM 24H

Organism: Homo sapiens
Source: Enrichr library Sciplex Drug Perturbation Signatures 2025
Set type: genes differentially expressed after treatment with a drug or compound
Resource: https://jaspar.elixir.no/

Up-regulated or higher (497):
AAK1 AAR2 ABO ACER3 ACSM3 ACTR3 ACVR1 ADAM10 ADAMTS3 ADD1 ADGRL1 AFF1 AFTPH AGO3 AHDC1 AK1 AKAP10 AKAP9 ANKRD17 ARHGAP1 ARHGAP35 ARID1A ARID4B ARL8B ASPH
ASPM ASXL2 ATE1 ATL2 ATM ATP11A ATP11C ATP1B3 ATP5MC3 ATP6V0E1 ATP9B ATXN2 BABAM2 BBS9 BICD1 BIRC5 BIRC6 BLZF1 BRAF BRD4 BRD8 BRIP1 C1GALT1 CALN1 CALU
CAMSAP1 CAPZA1 CASP8AP2 CBFA2T3 CCDC6 CCDC91 CD46 CDC25C CDC5L CDH12 CDK6 CELF1 CENPE CFAP44 CHD9 CHST11 CIAO1 CKAP2L CLCN3 CLEC16A CMC2 CMC4 CMIP CNOT4 CNTNAP2
COLGALT1 COQ8B CPAP CR1L CREB3L2 CREB5 CSPP1 CWC25 DAND5 DCAF16 DDIT3 DDX10 DDX56 DDX6 DEK DENND1B DHDDS DHX29 DIAPH3 DMD DMXL2 DNAJC1 DNAJC11 DNAJC16 DNAJC5
DNAJC9 DNM1L DNMT1 DYNLL1 DYNLT1 ECE1 EEF2K EIF2AK3 EIF2AK4 EIF3A EIF3E EIF3J EIF3M ELL2 ENO1 ENOSF1 EPB41 EPS15 ERLIN1 ERV3-1 ESD EVI5 EZH2 FAF1 FAM13A
FAM171A1 FAM222B FAM78A FBXL20 FBXO11 FBXO22 FBXW7 FBXW8 FHIP2A FIRRM FKBP8 FMNL3 FRS2 FTH1 FTO GALNT1 GALNT10 GALNT5 GAN GAPDH GARNL3 GATA1 GATAD2A GFPT1 GIPR
GLE1 GMCL1 GMEB1 GNB1 GOLPH3 GPAT3 GRB10 GRB2 GSPT1 GSR GTF2H1 H2BC11 H2BC15 H4C8 HDAC2 HDAC7 HDLBP HECTD4 HERC4 HM13 HNRNPC HNRNPL HNRNPU HS2ST1 HSPD1
HYOU1 IDUA IL12RB2 INTS9 JMJD1C KANK2 KANSL1 KCNJ14 KCNK5 KCTD9 KDELR2 KDM3A KDM4B KHDC4 KIF18B KLHL20 KMT2E KPNA6 LARP1B LCLAT1 LHFPL2 LMTK2 LOC112694756 LRCH3 LRIF1
LRRFIP2 LTN1 LUC7L LUC7L3 LYL1 MAP3K14 MAP3K2 MAP3K20 MAP4 MARCHF6 MARCHF8 MAST2 MBNL1 MBTD1 METTL15 MFGE8 MFSD11 MGST3 MICU1 MINDY2 MLXIP MSH2 MTERF1 MTHFR MTMR1
MTMR14 MTX2 MXI1 MYH10 MYO19 MYO9B N4BP2 NAA15 NBAS NCAPG2 NCOA1 NDC80 NDUFB2 NDUFS4 NEDD4L NFAT5 NFATC2 NIBAN1 NKTR NLRP1 NOC2L NOL9 NR3C1 NR6A1 NSMCE2
NSMCE4A NUDC NUP153 NUP62 NUS1 OPHN1 ORAI2 OSBPL3 OSBPL8 OSTC PAICS PANK2 PAPOLA PCCB PCDH9 PCM1 PDE3B PDE8A PDIA6 PEAK1 PES1 PHACTR4 PHF21A PI4KA PIGU
PIK3CB PITPNA PJA2 PLCD1 PLCL1 POLA2 POLE2 POLK POLR1A POLR3A POM121 PPA1 PPIB PPM1F PPP2CB PPP2R2D PPP2R5C PPP3CB PRC1 PRDM2 PRELID2 PRIM2 PRKACB PRKAR2A PRKCB
PRKRIP1 PRRC2C PSMA5 PSMD5 PTAR1 PTER PTH2R PTPN7 PTPRA PUM1 QKI R3HDM1 RAB10 RAB18 RAB1A RALGAPB RAP1A RAP1GDS1 RAPGEF1 RASA3 RBBP4 RBM39 RELN RFC3 RHAG
RHEB RICTOR RIOK3 RIPOR3 RLF RMDN1 RNF138 RNF216 RNF4 RPAP2 RPL14 RPL19 RPL37A RPL8 RPLP2 RPS19 RPS6KA3 RPS7 RRP36 RSF1 RSL1D1 RTCB SAFB2 SAMD4A SATB2
SBNO1 SCARB1 SCLT1 SEC24A SEC24D SEC31A SEC63 SELENOI SENP5 SENP6 SEPTIN6 SERINC1 SERP1 SERPINA2 SERTAD2 SESN1 SETD2 SFMBT2 SH3GL1 SIN3A SKA2 SKI SLC10A7 SLC16A1 SLC1A5
SLC25A1 SLC25A16 SLC25A21 SLC2A1 SLC31A1 SLC5A6 SLC71A2 SLC7A11 SLCO2B1 SMAD3 SMC4 SMG1 SNRNP200 SNX4 SORCS1 SPATS2 SPECC1 SPPL2B SQLE SRPK1 SRSF4 SSBP2 SSR2 STAU1 STAU2
STIM2 STT3B STXBP5 STYXL1 SUB1 SUCLG2 SYNCRIP SYNGAP1 TAC4 TAF3 TAMM41 TARS3 TASOR2 TAX1BP1 TCF12 TCF25 TET3 TFR2 TFRC TGFBR3 THOC2 THRAP3 THSD4 THUMPD2 TLK1
TMC6 TMEM120B TMEM135 TMEM164 TMEM165 TNNT1 TNRC6A TNRC6C TOP2A TP53BP1 TRA2A TRAM2 TRIM28 TRIP12 TTC27 TTC28 TTL TUBA1B TUG1 TUT4 TXNDC12 TYW1B UAP1 UBE2D2 UBE2G1
UBE2K UBE2L3 UBE2O UBE3C UFD1 USP14 USP33 USP34 USP49 USP54 UVRAG VDAC2 VIRMA VRK3 VTI1A VWA8 WASL WDFY3 WDR43 WDR7 WDR70 WEE1 WT1 XKR3 XPO5
XPR1 XRCC6 XRN1 YEATS2 YIPF4 YWHAE ZBED4 ZBTB35 ZDHHC14 ZEB2 ZMIZ1 ZNF106 ZNF280B ZNF430 ZNF431 ZNF638 ZNF75A ZNF75D ZNF804A ZNRF2 ZRANB3 ZZZ3

Down-regulated or lower (498):
RAB11FIP1, TRNAU1AP, ZNF276, DDX50, VPS8, USP25, RFX3, CANX, SLC38A10, VPS13A, TBC1D14, PHKB, HNRNPK, LAPTM5, SNAP29, SMC1A, KIAA0513, DYNC1H1, CNOT10, UBR4, SLC19A1, PPP2R5E, PIAS1, GNB2, TSLIG1,
RABGAP1L, RNGTT, RNF213, ARID3A, SLC25A37, ARHGEF2, FGD6, DENND1A, PALB2, KLHDC10, EFL1, CNST, ZBTB44, FDFT1, TERF2, MAP4K4, ZNF274, PLEC, TRAPPC8, TMEM41B, PRKCA, DCAF10, TNPO3, POFUT3, UBR1,
WASF2, SOS2, HIBADH, HLCS, CCT5, DGLUCY, SLMAP, HIP1, SUGP2, NUCKS1, HSP90AB1, TPI1, FAR1, PACC1, GCLM, USP32, HOMER1, CEP85L, BCOR, TXNRD2, KIF21A, ACAP2, ABHD2, SLC25A42, EHBP1,
NMT2, MTO1, WDR45, RAI1, AAGAB, L2HGDH, KIF5B, CLIP2, CD55, PFKFB3, MYO1D, CEP104, METTL2B, LARP1, TUBB, PPP2R5A, ARHGAP18, CTNNA1, MFAP1, ETNK1, MRPS27, LEPROT, MRPL13, SLC2A3, UBE2V2,
HUWE1, NAP1L1, URB1, NF1, ANAPC10, HERC2, TXNIP, BLM, USP8, RPL34, ANO10, TM2D1, CAB39, PRR14L, MPHOSPH9, MSH3, CENPC, DNAAF5, NCOA4, SAE1, GBE1, TFDP2, MTMR12, MICAL3, TRIR,
MRTFA, PPP1CA, MEIS2, ST6GAL1, NCOA3, FLNC, CSNK2A2, PTPRC, ERGIC1, LYRM2, AXIN1, TELO2, PTMA, UBAP2, PAAF1, QSER1, TANGO6, RTN3, RAB31, COA1, PPM1E, KIAA0319L, ACTR3C, CTSD, KHDRBS1,
GLMN, PTBP1, SSR4, KDM1B, TRAPPC9, THEM4, PHB2, NFKB1, ZCCHC14, NFATC2IP, LETMD1, RPS27A, ACSS2, TAF1, PTPRB, FAAP20, FOXK1, HP1BP3, COG5, AGAP1, MTF2, CERS6, IFT140, DLG1, MKI67,
MAP1B, RORA, LTBP4, RPL7A, LRRC61, EEFSEC, ZKSCAN1, ZFAND3, MRPL20, RPL3, CCDC137, FAM117A, TUBB4B, DFFA, SUCO, MLLT6, BLTP3A, FNDC3B, GAB2, PMEPA1, TMED8, ZC3HAV1, KCNQ5, DOCK8, TTF2,
CFAP161, CARS1, EFCAB14, CDC14A, ETV6, SERF2, NLK, TBC1D8, CAVIN1, DARS1, GLUL, LMBRD1, ABL1, LMBR1, SLC39A11, WWOX, MARCHF3, VWDE, MSI2, DLGAP3, SMYD2, KMT5A, SPTA1, MAPK6, PLOD1,
VPS13C, VGLL4, RPL38, ARID1B, PTP4A2, NUP210, AIG1, RPS3, MED13L, DSPP, TPX2, LDAH, MBNL2, SACK1A, DLG5, SLC30A6, TMEM245, PPM1H, ITFG1, MAPK14, MAPK8IP3, HMGA1, ZNF445, LIN9, UBA2,
NCOR2, TAOK1, GPC5, CHD1, ROCK1, PABPC1, KIF13A, CLASP1, NSRP1, MAML2, RTN4, CPSF3, EML4, RPRD2, MED27, SCN9A, RDX, EXOC4, SPRED2, RHOT1, LIMA1, SUSD6, UBE2J2, XRCC5, ZNF292,
EIF4G1, CSDE1, RPS15, NT5C3A, SETX, TBL1X, RNF145, AGPS, UBB, F2RL3, HMGCR, TMEM181, RPL28, VCL, CLTC, CUX1, CLOCK, TMEM117, PICALM, NUP133, TBC1D23, RHOBTB3, USP24, VMP1, TLE2,
TGFBR1, TAPBP, ST8SIA6, TPR, PPP2R2A, MAPKAP1, NOP58, STEAP1B, KCTD11, PRKDC, CCDC14, GPBP1, RPS10, ELOVL5, RBM6, NUDT3, RPL12, LIN28B, TAF4B, AP2M1, PARP4, CFDP1, IQGAP1, DHX9, SNX9,
THADA, MECR, RNPEP, JARID2, TGOLN2, EIF2S2, CCDC88A, ACBD6, ENPP3, HSP90AA1, TAF4, ING5, AGPAT5, ATG7, PTGES2, TTC17, ATG10, DOCK9, CCNI, NUDCD3, INTS8, NMU, RPN2, NOL11, QRICH1,
ATP2A2, LTBP1, SMARCC1, GPATCH4, FNBP4, SP100, STRBP, CCT4, EDEM3, CA8, USP45, LRP5, CD2AP, FRA10AC1, MVD, LRP8, RUNX1, HYCC1, DDX46, CPEB4, YIF1B, APBA2, FOXK2, CCDC138, FGF13,
KLHL22, UBE2R2, PAN3, LRP10, CPSF6, CHD4, ELOVL6, MDM2, KNL1, TAF15, SCAF8, ERCC6, FHIT, PTK2, PKM, NIPSNAP2, RPL32, METTL8, SPTY2D1, FLNA, TNRC18, CREBBP, SRRM2, SLC38A1, BTF3L4,
RPS14, AGL, NDUFS1, DENND4A, ADAMTS14, SRMS, SUMF1, MBOAT7, ALDH1A2, GALNT2, CEP128, CATSPERB, ANKRD12, ADARB1, MAPK1, NHLRC2, RPS2, CLNS1A, CTDSPL2, ANGPT1, SMAGP, UBC, HPRT1, IMMP2L, CDK13,
CTCF, STAT5B, CTPS1, FOXP1, GSE1, SUPT5H, HNRNPA3, MKLN1, LDHB, BRCA1, MTDH, AHCTF1, SUPT6H, TBL1XR1, USP48, KDM5A, CBL, HMBOX1, CFH, TPST2, MBOAT2, AP3B1, MDM4, EEA1, SCMH1,
ATXN10, RFC2, ENOX2, GOLGA2, CAPNS1, PDS5A, PFKP, CNKSR3, TRAK1, PTPN11, KPNB1, TIMP1, MAN1A2, HBZ, FDPS, CDC27, SLC6A8, MAN1A1, PELI1, APOC1, HBG2, HNRNPR, PNKP, G3BP1, SIL1,
WSB1, TLN1, NRDC, UBE4A, RPL18, RAI14, MACF1, KYAT1, NPEPPS, ECPAS, RPL30, ICA1, CLASP2, EIF2B3, TFF1, VASP, ADIPOR2, ERC1, BMP2K, ZBTB7A, USO1, PNISR, RBBP7
